Screening Sfmbt1 Driver Vhl GSE141577 1
Homo sapiens, Enrichr library RNAseq Automatic GEO Signatures Human

Study: GSE141577
Set type: genes differentially expressed between conditions of a GEO RNA-seq study

Up-regulated or higher (250):
TNFAIP1, ASF1B, CDC25A, TOR1A, CCNB1, CCND1, TROAP, ARHGAP11B, SLC1A4, PLK4, TICRR, CKLF, RPS27L, YWHAH, CDCA4, RACGAP1, HJURP, MTFR2, CNPY4, TMEM50A, NUSAP1, DPYSL2, HAT1, DDB2, PCNA,
RP11-22B23.1, DGCR8, FIRRM, RFC5, RFWD3, NEMP1, IQGAP3, TYMS, CRKL, TACC1, MCM10, KPNA2, SAR1B, CKS2, ESPL1, WDHD1, POLE, MCM3, DNAJC9, MT1E, CA12, SPC24, PMP22, CDC7, CYB5B,
KIF22, POLQ, KIF23, POLA1, RAD54L, OPN3, UCK2, KNSTRN, ARHGEF39, GPR153, ORC3, NCAPG2, PTHLH, ADAM12, TTF2, STC1, EGLN3, PRC1, RNASEH2A, MAMLD1, GTSE1, MFN2, NCAPH2, CEP72, TAX1BP3,
RFC2, KNTC1, DDX12P, MCM7, SPDL1, FEN1, KIFC1, DSN1, IPO13, SUV39H1, GGCT, RECQL4, E2F1, RRS1, UBE2C, HSDL2, GINS4, KIF15, FAM111B, NUP35, INHBB, NXT1, CDC20, PARP2, GINS3,
TGFA, UHRF1, PRIM2, RMI2, LYAR, RAD51, CDC6, MYBL2, CENPF, CENPO, CIT, DCLRE1B, MKI67, BUB1B, MYC, NDC80, EXO1, CPAP, CKS1B, NUF2, CENPI, CDCA7, SGO1, NCAPH, PEDS1,
NCAPD3, GJB2, SPAG5, CENPA, TCF19, POLD3, FBXO4, NUP107, CEP78, RAD18, TK1, MIS18A, CDKN3, PGP, F3, INHBA, DKC1, APOBEC3B, NOD1, FOXM1, E2F2, KIF18B, FANCI, ERCC6L, MELK,
HMMR, CHTF18, LSM4, POLA2, HILPDA, CCDC18, EXOSC8, VRK1, LIG1, BZW2, CDC45, NUP85, CHAF1A, GINS2, SKA3, GMNN, RAC1, FANCA, TMEM97, UBE2T, CDCA3, BLM, NUP205, MRE11, HROB,
MTBP, PA2G4, EIF4EBP2, AURKB, PTTG1, HMGB2, ZWINT, CENPN, CENPU, AUNIP, MCM6, XRCC2, FBXO5, DDIAS, TIMELESS, ITGB3BP, ZGRF1, FOXL1, TOPBP1, SLCO4A1, FN3KRP, CCNA2, C21orf58, CCNF, APLN,
HAUS8, RANGAP1, POLD1, HMGA2, S1PR3, FANCG, CNIH4, SLC43A3, DNMT1, MCM8, MASTL, MAP1B, MANF, DDX39A, CKAP5, TTK, DTL, SPC25, TACC3, MCM5, KIF24, ENO1, CEP55, CCNE2, ACAT2,
CD44, NASP, MORF4L2, FANCD2, MMS22L, FDPS, FTSJ1, PKMYT1, NCAPG, RRM2, CASP7, PLGRKT, RFC4, EME1, LRP8, ENO2, LMNB1, TRIP13, KIF20A, NUP43, ATAD5, ARTN, MT2A, VANGL1, PAQR4

Down-regulated or lower (250):
ABI3BP, ACP5, ACSF2, ACSM2A, ACSM3, ACSM5, ACVRL1, ADCY6, AF011889.5, AGT, AIF1L, ALOX5AP, ANK3, ANKRD33B, ANTXR1, APBB3, AQP9, ARHGEF10L, ARMC9, ARPP21, ARSD, ATP6V0A4, BCAS3, BCHE, BCL2L11,
BCO2, BCRP3, BIN1, BMF, C1QL4, C1R, C1RL, C1S, C2, CA11, CA9, CACFD1, CACNA1H, CBLB, CCDC85C, CDC42BPG, CDH17, CDK20, CES4A, CFH, CFLAR, CHI3L1, CHST2, CISH, CNTN6,
COL14A1, COL18A1, COL4A5, COL5A2, COL9A2, COL9A3, CPED1, CRELD1, CRYAB, CTSH, CUBN, D2HGDH, DBP, DDC, DDR1, DENND1C, DENND2B, DNAJB2, DNAJC22, EFEMP1, ELFN1, ENPP2, EPHA5, EPN3, ERMAP,
ERV3-1, ESPNL, EVC, FBXO32, FCGRT, FLRT3, FOXO4, FUCA1, GDF15, GDPD5, GLT8D2, GOLT1A, GPR155, GPR162, GPRC5C, GRINA, HAS3, HAVCR2, HKDC1, HMCN1, HOXA10, HOXA5, HOXA9, ID3, IFI44L,
IL11RA, IL1R1, IL24, ITGA1, ITIH2, ITIH4, ITIH5, JAG1, JUP, KCP, KDM5B, KIF13A, LCN2, LLGL2, LRATD2, LRP1, LRRC31, MANBA, MANSC1, MAP1LC3C, MAP7D2, MBD5, MC1R, MEGF8, MMP13,
MMP7, MTHFR, MUC1, MXRA8, MYO15B, MYO18A, MYO7A, NEU1, NEU4, NFE2, NGEF, NID2, NKAIN4, NPR1, NPTXR, NTN4, OLFML2B, OPHN1, PALM3, PBLD, PCDH18, PCDH7, PCDHGC5, PDE1A, PDGFRL,
PDZK1, PFKFB3, PIGR, PIK3C2B, PILRA, PITX2, PKHD1, PLA1A, PLA2G15, PLA2R1, PLEKHA5, PLEKHA6, PLPPR2, PLXDC2, PLXNB2, PNCK, PPL, PRICKLE1, PROS1, PRRT3, PSAP, PSD2, PTPRJ, QTMAN, RAB26,
RAPGEF3, RP11-100G15.7, RP11-309L24.4, RP4-800G7.2, S100A3, S1PR1, SAT1, SAT2, SCNN1A, SELPLG, SEMA3A, SEMA3E, SEMA3F, SEMA4A, SERPINH1, SEZ6L2, SLC12A8, SLC22A11, SLC2A4, SLC43A2, SLC44A4, SLC47A2, SLC49A3, SLIT2, SLITRK5,
SNX29, SORBS2, SPARC, SPON2, SPP1, SSC5D, SSPOP, STAT4, SULT1C2, SUSD4, SYT1, TBKBP1, TCN2, TCP11L2, THRA, TIMP2, TJP3, TLE6, TLR5, TMC4, TMEM150A, TMEM156, TMEM8B, TNFSF9, TOM1,
TRANK1, TRIB1, TRIM38, TSC22D3, TSHZ2, TSPAN1, TSPAN10, TSPAN33, TSPAN9, TTC39A, TTLL6, UBE2H, UGT2B4, UPK3B, VASN, VPS35L, VPS37D, VWA7, WNT10B, YBX2, YPEL2, ZBED1, ZBED10P, ZMIZ1, ZNF783
